# Define Jmjd1B Mediating Demethylation GSE94966 1

Organism: Mus musculus
Source: Enrichr library RNAseq Automatic GEO Signatures Mouse
Set type: genes differentially expressed between conditions of a GEO RNA-seq study

Up-regulated or higher (250):
Abca3, Abcb10, Abce1, Acp5, Adarb2, Add2, Ago2, Ak3, Alad, Alas2, Amigo3, Ammecr1, Ampd3, Aplp2, Aqp1, Atp1b2, Atp5mc1, B3galt2, BC030336, Blvrb, Bmal1, Bsg, Btnl10, C1qtnf12, Ca1,
Ca2, Cacna1h, Ccne1, Ccng1, Cd24a, Cd82, Cecr2, Chordc1, Chtf8, Cldn13, Clns1a, Col5a1, Comt, Cox17, Cox5b, Cox6b1, Cox7b, Cox7c, Cox8a, Cpox, Crip2, Ctse, Ddias, Dnajc6, Dynll1,
E2f2, Eef1e1, Ehd2, Eif2b1, Eif3d, Eif3s6-ps4, Ell2, Elob, Enc1, Enpp1, Epb42, Fam124a, Fam241a, Fastkd5, Fech, Fgf2, Foxk2, Fxn, Gapdh, Gata1, Gfi1b, Gid8, Gm10036, Gm12901, Gm14325,
Gm15500, Gm16042, Gm21092, Gm2606, Gm34144, Gm45140, Gm6158, Gm8186, Golm1, Gstm5, Guk1, Gypa, Gypc, H2ac12, H2ac19, H2ac25, H2ax, H2bc1, H2bc26, H2bc27, H2bc3, H2bc4, H2bc9, H3c15, H3c2,
H4c1, H4c3, H4c4, Hba-a1, Hbb-bs, Hbb-bt, Hebp1, Hemgn, Hnrnpf, Hs6st1, Hspa1b, Hspa4l, Hspd1, Hspe1, Hsph1, Hycc1, Il27ra, Ints10, Ints5, Kcnc1, Kel, Klf1, Klf3, Lefty1, Lgals3bp,
Lpin1, Lrrc8c, Lyrm4, Mcm2, Mcm5, Med21, Med9, Memo1, Mims2, Minpp1, Mllt3, Mmp14, Mmp25, Mrpl12, Mrpl3, Mrpl30, Mrpl35, Mrpl49, Mthfd1, Ndufc2, Necab1, Nfe2l2, Nfia, Nfs1, Nipa1,
Nudt9, Nxpe2, Orc1, Orc2, Orc5, Padi3, Paqr9, Pcx, Phb1, Picalm, Pithd1, Pkhd1l1, Pklr, Plekha6, Podxl, Polr2j, Prdx2, Prmt5, Prnp, Prss50, Psmf1, Ptdss2, Rab3il1, Rbmxl1, Reep6,
Rep15, Reps2, Rfx2, Rhag, Rhd, Rpl14, Rpl17, Rpl24, Rpl26, Rpl27, Rpl29, Rpl35rt, Rpl36al, Rpl37, Rpl9, Rplp0, Rps15a-ps5, Rps23, Rps4l, Rps6-ps4, Rps8-ps1, Ryk, S100a9, Scart2, Scrn3,
Sdhd, Sec14l2, Septin8, Slc16a10, Slc29a1, Slc39a8, Slc40a1, Slc4a1, Slc6a20a, Slc7a1, Smim1, Snrnp40, Snu13, Spcs1, Sphk1, Srprb, Ssbp3, Ssr4, St3gal5, Steap3, Stip1, Stom, Sumo2, Tango2, Tbc1d24,
Them6, Thumpd1, Timm10, Tmem14c, Tmem33, Tomm40, Trim10, Tspan33, Ttll12, Txn2, Txnrd2, U2af1, Ubac1, Uba52, Ubxn2a, Ugt8a, Uros, Usp45, Usp46, Vmn2r96, Xtbd1, Zfp125, Zfp800, Zfp992, Zmat3

Down-regulated or lower (250):
Abcb1b, Abr, AC168977.2, Actn1, Adgrg1, Adgrg3, Adgrg7, Adgrl4, Aim2, Akap13, Alcam, Alox5, Anxa1, Anxa3, Anxa5, Apba1, App, Arhgap17, Arhgap10, Arhgap28, Arhgap32, Armcx4, As3mt, Asah2, Atf7ip,
Atp8b4, B430305J03Rik, B4galt4, BC035044, Bcr, Bex6, Btla, C3, Card9, Casp1, Cavin2, Cc2d2b, Ccl3, Ccl9, Ccng2, Ccr1, Cd1d1, Cd200r3, Cd244a, Cd34, Cd93, Cdc42bpb, Cdh1, Cdk5rap1, Cds1,
Cebpa, Cep55, Chdh, Clec1b, Clnk, Cnst, Coro2a, Coro7, Cpa3, Cped1, Cpne3, Csf1, Csf1r, Csf2rb, Csf2rb2, Csf3r, Ctla2b, Ctsg, Cyp11a1, Cyyr1, Diaph2, Dio2, Dmxl2, Dock1, Dpp4,
Lbp, Elane, Erdr1x, Esr1, Eya1, F10, F13a1, Fcer1a, Fgd2, Fkbp1a, Flnb, Flt3, Frmd4b, Fyb1, Gcsam, Gm10232, GM20425, Gm21742, Gm2897, Gm5288, Gm6916, Gm7729, Gm9115, Gm9742, Gm9845,
Gpr34, Gria3, Gucy1a1, Hdac9, Hdc, Hexa, Hexb, Hk3, Hrh4, I830077J02Rik, Ier3, Ifi30, Igsf6, Il10ra, Il15, Il17rb, Il6ra, Il6st, Irag1, Irak3, Irf1, Itga2, Itga6, Itgb3, Itih5,
Itpr1, Kalrn, Kctd12, Kdm3b, Kif16b, Klhl24, Klhl6, Lilrb4a, Lilrb4b, Lrp8, Macroh2a1, Map3k5, Map4k4, Marcks, Mboat1, Mcoln2, Mcpt8, Mctp1, Mecom, Mef2c, Hgf, Mmrn1, Mpeg1, Mpo, Ms4a2,
Ms4a3, Ms4a6c, Myo5a, Myo7a, Myof, Myom1, Nav1, Neb, Nkg7, Tec, Nxpe1-ps, Osm, Oxr1, Padi2, Pard3b, Parp8, Pde3a, Pecam1, Pf4, Phactr2, Pak1, Plac8, Plcg2, Plek, Plekha1,
Plppr3, Pls1, Plxna4, Plxnb2, Ppbp, Ppp1r13b, Prkca, Prss34, Prtn3, Prune2, Psma8, Rab27b, Rab31, Rap1b, Rasa4, Rassf2, Rel, Rgs1, Rgs18, Rassf4, Zfp36, Ro60, Rock2, Rps27a-ps3, Rps6ka5,
Sash1, Sec14l5, Selp, Serpinb10, Serpinb1a, Sestd1, Sft2d2, Sgip1, Sh2d4b, Skap2, Slc28a2, Slc6a4, Slc7a8, Slco4a1, Slfn8, Slfn9, Smim3, Smtn, Snn, Snx29, Snx30, Soat1, Xdh, Sort1, Sox4,
Sp140, Sting1, Ston2, Tbc1d4, Tcirg1, Tfpi, Tifab, Timp3, Tm6sf1, Tnfaip8, Tnfrsf1a, Tnip2, Tpm1, Trim30a, Tubb2a, Uap1l1, Ubash3b, Unc93b1, Vav3, Vwf, Wdfy4, Wdr31, Zfp36l2, Zfp608, Zyx

Study: GSE94966
